Set: MET_knockout_259_GSE25583
Species: Homo sapiens
Database: Enrichr library Kinase Perturbations from GEO
Study: GSE25583
Set type: genes differentially expressed after knockdown, knockout, mutation or overexpression of the named gene
Resource: http://www.ncbi.nlm.nih.gov/geo/

Up-regulated or higher (300):
AAGAB, ABCB4, ACADM, ACADS, ACADSB, ACAT2, ACER3, ACSF3, ADH4, ADIPOR2, AFG1L, AFTPH, AGPAT3, AK4, ALDH3A2, ALDH4A1, ALDH6A1, ALDOC, AMBP, AMDHD2, AMMECR1L, ANAPC16, AP2A1, APTX, AQP9,
ARHGEF25, ARL6IP4, ARPP19, ASPDH, ATP6V1B2, BAAT, BAG4, BCKDHB, BCL10, BHMT, BLOC1S4, BRI3, BROX, BTBD1, C11orf68, C12orf57, C15orf40, C18orf32, C1QA, CAPN10, CBLC, CCAR1, CCDC90B, CD47, CDC34,
CDHR5, CDO1, CFAP53, CGRRF1, CHMP5, CHST15, CIMAP1B, CLCN7, CLIP1, CLTA, CMAS, CMTM8, COX7A2L, CPSF1, CREB3, CRYBG1, CSRNP1, CTSS, CUL4B, CUTA, CYB5A, CYP1A2, CYP27A1, CYP4F8, CYP51A1,
DCAF7, DDX52, DEDD2, DESI1, DLST, DOLK, DYNLT3, ECE1, ECHDC3, ECI2, EEF1B2, EGLN2, EHD3, EIF4A2, ENG, EPHX2, ETS2, EXOSC5, FAM107B, FAM3A, FAM47E, FBXL3, FGR, FIBP, FITM2,
FMO1, GANC, GATC, GCKR, GEMIN2, GFM2, GHITM, GJB2, GLYAT, GNAI2, GNS, GPD1, GPT, GPT2, GSTA3, GTF3C1, GZF1, H2BC10, H4C9, HACD1, HACD3, HADHB, HDHD2, HIGD2A, HIP1R,
HIPK2, HPD, HSD3B7, HSPB8, ID3, IDH2, IDH3A, IFT172, IFT52, IGBP1, IMP3, ING4, IPMK, IRGM, IYD, KDM1A, KLF13, KLF7, KLHL17, LMO2, LRP1, MACROD1, MAGIX, MAN2B1, MAP3K1,
MAPK8, MARCHF2, MARCHF5, MERTK, METTL3, MGLL, MGRN1, MMD, MMRN2, MOB1A, MPND, MRPL24, MRPS23, MSMO1, MTIF3, MTO1, N4BP2, NARF, NAXD, NCALD, NFKBIA, NOA1, NOTUM, NSUN4, NUDT16,
NUDT8, NUDT9, OAT, OAZ1, ONECUT2, OSBPL2, OSBPL8, OSTM1, OXSR1, PARP16, PCCB, PDE8A, PDP2, PEX16, PGM1, PHAX, PIAS1, PIAS4, PID1, PIGQ, PNPLA2, PNPO, PPCS, PPFIBP2, PPP1R37,
PPP2R2D, PPP2R5A, PRELP, PRKRA, PRR3, PTP4A2, PTPRB, PYGB, PYROXD1, RAB35, RAB3IP, RAE1, RAMP2, RANBP10, RAP2A, RDM1, RHBDD3, RHOT1, RMDN2, RND3, RNF114, RNF44, ROGDI, RPL22, RPS2,
RPS25, RRAGC, RRAS, RTCB, RTL8B, SACK1H, SAP30, SAV1, SCARB2, SDF4, SDHAF1, SDR42E1, SEC16A, SEC24B, SERINC3, SGMS2, SLC13A3, SLC19A1, SLC2A2, SLC30A9, SLC38A4, SLC6A13, SMAD4, SMPDL3A, SNAP29,
SNAPIN, SNRPB, SNX18, SOD2, SOX18, SP5, SPAG7, SPG7, SRR, SRSF4, STARD13, STARD5, STBD1, TADA1, TAX1BP1, TGFB1, THAP11, TM9SF4, TMBIM6, TMEM11, TMEM183A, TMEM204, TMEM60, TMEM86A, TMT1B,
TRAFD1, TRIAP1, TXNDC15, UBAC1, UBE2E2, UBE4B, UBL3, UBL7, UNC93B1, UPF1, VAMP3, VPS53, VTI1B, WDR45, WDR83OS, XDH, XPA, XYLB, YIPF3, YWHAB, ZBTB43, ZFHX2, ZFPM1, ZHX1, ZNF436

Down-regulated or lower (300):
AARSD1, ABCF3, ABHD2, ACER2, ADPRH, AK2, ALDH18A1, ALG3, AP1S1, AP2S1, APPBP2, AQP1, ARF1, ARF6, ARHGEF3, ARPC4, ASB8, ATF3, ATP1B3, ATP2A2, ATP5IF1, ATP6V0A2, ATP6V1E1, ATP6V1H, B9D2,
BAG6, BAX, BET1L, BLVRA, BRK1, BUB3, BYSL, C2CD5, C9orf40, CA13, CASK, CASKIN2, CASP8, CC2D2A, CCDC86, CCNG2, CCT8, CDC42EP2, CDIN1, CDK2AP1, CDK5RAP2, CDR2, CENPB, CES4A, CGGBP1,
CHCHD1, CHCHD4, CIAPIN1, CMTM4, CMTR1, CNIH4, COMMD10, COQ2, CORO1C, CPAP, CSNK1G3, CSTB, CSTF2T, CSTF3, CTDNEP1, CTNNBIP1, CWF19L2, DAGLB, DCAKD, DCTN5, DCTPP1, DCUN1D5, DIABLO, DIS3L2, DMAP1,
DNM2, DPM2, DPP9, EARS2, ECD, EEF1AKMT1, EEF1G, EFL1, EFTUD2, EIF2AK2, EIF3K, EIF4A1, EIF4ENIF1, EIF4H, ELP2, EMC2, ENOPH1, ESR1, ETAA1, EXOC3, EXOSC7, EXT1, EXT2, F10, FAM171B,
FAM76B, FBL, FBXO6, FEM1B, FHIP1A, FKBP11, FKBP8, FTO, FTSJ3, G3BP2, GARS1, GART, GET4, GINM1, GNA13, GNAT1, GOLGA5, GPN1, GTF2H2, GTF2H3, GUK1, HAL, HCFC1, HDAC2, HERPUD1,
HNRNPL, HSP90B1, HYPK, IFT74, IL33, ILKAP, INPP4B, INTS14, IPO5, ITPR1, KBTBD6, KBTBD7, KCNE5, KCTD20, KCTD5, KMT2B, KRAS, KRTCAP2, KTI12, KYAT1, L3MBTL2, LAMP1, LRRC47, LRWD1, LSM4,
LSM5, MAGED2, MAP2K3, MED27, MESD, MIOS, MOB3A, MORC3, MORF4L2, MRPL10, MRPL20, MRPL52, MRPS17, MTRES1, MVD, MYH9, NAA25, NCAPD3, NDUFAF4, NDUFV2, NELFE, NFYA, NIFK, NOAZFP, NRAS,
NRDC, NSMCE1, NT5C3A, NUDT22, OSGEP, PAFAH1B3, PALS2, PARP2, PCSK9, PDCD7, PDS5B, PELO, PFKFB1, PHF23, PIP4P2, PLXNA2, POC1B, POLE3, POLR1E, POLR3K, POMT2, PPP2CA, PPP6C, PRCP, PREB,
PRIM2, PRMT3, PRPF6, PSMB1, PSMC2, PTK2, PUF60, PUM3, RAB21, RAB28, RAB32, RAB8A, RAI14, RAP1GDS1, RCOR1, REEP5, RER1, RNGTT, RPL12, RPL35A, RPL38, RPL5, RPN2, RPS10, RPS5,
RRP15, S100A10, SAMD9L, SAP130, SDAD1, SDSL, SEC11C, SEC63, SENP1, SENP2, SF3A1, SF3B3, SFPQ, SFXN1, SIPA1L1, SLAIN2, SLC20A2, SLC35A4, SLC35H1, SMIM14, SPCS3, SPSB3, SRSF1, SSRP1, STEAP2,
STXBP2, SUZ12, SVBP, SYVN1, TCEAL9, TFDP1, THOP1, TMEM128, TMEM39A, TMEM43, TMEM65, TMPRSS2, TNFRSF11B, TOB2, TOR1B, TPST2, TRA2A, TRIM28, TRIP6, TRIR, TRMT10A, TSLIG3A, TTR, TUFT1, TUT1,
TXNDC5, UBA5, UBE2D2, UBXN1, UGGT1, USH2A, USP21, USP39, USP4, UXT, VAMP2, VDAC2, VPS36, WDR1, WDR24, WDR83, WFDC2, XTBD1, YIPF1, YWHAH, ZBTB39, ZC3H7A, ZDHHC21, ZMAT4, ZNF672
